# vinpocetine

Organism: Homo sapiens
Source: DSigDB
Evidence: expression signature from Connectivity Map microarrays

Down in PC3 cells (2):
APP, TAF15
